Organism: Homo sapiens
Source: ChEA3 benchmark signatures
Content: genes that go down after a single transcription factor is knocked out, knocked down or overexpressed (GEO study)

Genes (337):
PCDHB4, SCG5, SLC2A12, PGM2L1, CARF, SNAP23, KPNA5, IL6ST, LANCL1, ANKIB1, CDKL2, SSBP2, RALGAPA2, ACP2, PCDHB14, MIR30C2, ZC3H6, RDX, ENPP4, AADAT, TMPRSS2, TNFRSF12A, ATL1, ST3GAL5, DUSP1,
SNORD44, DESI2, SHB, CDC50B, CACNA1D, FAM13A, CYP2B7P, APBB3, TBC1D5, KIR2DS5, ARMCX4, TOMM20, SH3YL1, BAGE, TDG, RDH16, HLA-DMA, NSF, MANEA, GOLGA7, STARD5, TAF9B, BCORP1, PDHB, GPR137,
CRLF2, SH3BGRL, NEDD9, LMO3, TMEM245, STX19, PHF10, IMMP1L, FAM234B, ARNT, ITGB6, GARIN1A, CLIC2, KLHL11, SEC61A2, PBK, CEP44, NREP, DZIP3, ALPP, CYP1B1, SLC37A4, SGMS2, ARHGEF38, ZNF70,
HSD17B6, SLC6A14, H1-10, RFX5, RNMT, PTGS2, ZBTB20, PSG3, PTPRJ, PLEKHG1, TBC1D19, PDGFD, CXCL16, RBM41, HSD3BP4, TCAF2, FAT4, RNF38, MBD5, RFX7, IKZF2, SNORA62, MAGT1, APOBEC1, PLEKHD1,
TRIM2, SKIC8, ING3, CCN1, MRPL35, PDK3, LIMK1, TFAP2D, POGLUT2, IFT70B, PFKFB3, ERP27, SLC37A3, PSAT1, RSBN1, MAP7D2, WASF3, LILRA5, AQP4, AP1M2, MRPS31P5, FAF1, RASA4, B4GALT4, SNORD109A,
IRF5, CAB39L, NBEA, WSB1, TP63, CREB3L4, CDK19, ZSCAN31, DTWD2, GPR180, MARS2, MAML3, SPTSSB, KLF12, FBXL20, LINC01165, FAM171B, CXCL10, PCMT1, ACOT1, CXCL2, XKRX, IL1RAP, TMEM229A, TMPRSS4,
TBC1D13, CLIC4, FHIT, NECTIN4, AAK1, SMAD2, PCMTD2, CP, SNORD25, BMPR2, IDO1, SNORA40, CCL20, HMMR, SERF1A, AMY1A, IFT46, OR2L8, TRNT1, C1QTNF9, CREBRF, FGF9, CHCHD3, PLEKHS1, PAK2,
THAP12, IFT52, GRAMD1C, ZSCAN5B, GRHL2, NEK7, SNORD78, TRANK1, APRT, CFH, KLHDC3, PELI1, SNORD79, OXR1, CMAHP, RFX3, CXCL11, CADM2, RBMS3, FMO5, DCAF12, RUFY2, SEMA4A, FAM117B, LATS1,
KCTD21-AS1, RNF34, GAN, THSD7A, TLE4, APPBP2, PLA2G4A, CIPC, GRHL3, INIP, MMP13, HSPA13, SLC16A9, DENND6A, SNORD59B, RSF1, SEPTIN10, IFITM1, FAM151B, PLOD3, CCDC68, ETS2, SP4, SNORD13P1, SLC28A3,
TTC7A, GK, CYFIP2, CYP2B6, RUNX2, IDO2, HOOK1, PLAGL2, TSPAN12, SNORA28, ELAPOR2, MUC4, SNORD47, RAB25, ELOVL1, ANKRA2, SNORD77, GPR183, EDRF1, MRPS6, KIFBP, MBNL3, MEIS2, MFAP1, LYPLA1,
RHOBTB3, MITF, SCAMP1, ARB2A, GPR160, GRPEL2, LPGAT1, PRR15L, RBMS1, SLC4A4, MRPL40, HELZ, PDE12, FCGR2A, MIR15A, AASS, NAALADL2, AKAP5, RRH, CDC23, PACSIN2, RBL1, RASEF, PIK3R3, NAPG,
RTL6, ORM2, MUC20, DHX40, SEMA3E, ZNF432, CFL2, CD2AP, CRELD1, SLC39A10, ERO1A, EID1, TCP11L2, SNORD116-16, ACY1, ANKRD36B, SFXN3, TMEM184C, LMO2, SLC40A1, LHFPL2, BUB1B, TMED5, SLC5A3, TFPI,
ARL1, AP4S1, RASSF3, SPATA6, CCSER1, SNORD38B, ARL15, KIF21A, TMEM45A, LYRM7, MIR186, PGBD2, STRADB, RAB19, SHTN1, SENP2, UFSP2, TVP23C, GNA14, MAGEL2, THAP5, CHMP1B, WSB2, DNAJC15, PRRG2,
CXXC4, SFTPB, ALPG, ARL6, ZC2HC1A, PEX19, MSI2, IMMP2L, GABPA, MSANTD4, GPC4, KDELR3

Experiment: ETS2 KD HUMAN GSE43459 CREEDSID GENE 2888 DOWN
